CPC017 ASC 24H-t 0901317-10.0
Homo sapiens, Enrichr library LINCS L1000 Chem Pert

Set type: genes differentially expressed after treatment with a drug or compound
Resource: https://clue.io/

Up-regulated or higher (48):
- DOCK6 (dedicator of cytokinesis 6)
- ARID1A (AT-rich interaction domain 1A)
- NAXD (NAD(P)HX dehydratase)
- CDC20 (cell division cycle 20)
- CCKAR (cholecystokinin A receptor)
- ATP6V0C (ATPase H+ transporting V0 subunit c)
- DLGAP4 (DLG associated protein 4)
- IDH3A (isocitrate dehydrogenase (NAD(+)) 3 catalytic subunit alpha)
- HUS1 (HUS1 checkpoint clamp component)
- CDK2 (cyclin dependent kinase 2)
- ASCC3 (activating signal cointegrator 1 complex subunit 3)
- ACSBG1 (acyl-CoA synthetase bubblegum family member 1)
- GNG13 (G protein subunit gamma 13)
- BMP15 (bone morphogenetic protein 15)
- AHSG (alpha 2-HS glycoprotein)
- CEP85 (centrosomal protein 85)
- EZH1 (enhancer of zeste 1 polycomb repressive complex 2 subunit)
- AK2 (adenylate kinase 2)
- C6orf62 (chromosome 6 open reading frame 62)
- PMM2 (phosphomannomutase 2)
- TRIM2 (tripartite motif containing 2)
- DDAH1 (dimethylarginine dimethylaminohydrolase 1)
- ALDH7A1 (aldehyde dehydrogenase 7 family member A1)
- SPP1 (secreted phosphoprotein 1)
- ANAPC5 (anaphase promoting complex subunit 5)
- GGCX (gamma-glutamyl carboxylase)
- RMC1 (regulator of MON1-CCZ1)
- RBCK1 (RANBP2-type and C3HC4-type zinc finger containing 1)
- DDIT4 (DNA damage inducible transcript 4)
- P2RY14 (purinergic receptor P2Y14)
- BATF (basic leucine zipper ATF-like transcription factor)
- CLPX (caseinolytic mitochondrial matrix peptidase chaperone subunit X)
- CBFA2T2 (CBFA2/RUNX1 partner transcriptional co-repressor 2)
- CCR1 (C-C motif chemokine receptor 1)
- ALOX5AP (arachidonate 5-lipoxygenase activating protein)
- BAX (BCL2 associated X, apoptosis regulator)
- AKT3 (AKT serine/threonine kinase 3)
- ALG8 (ALG8 alpha-1,3-glucosyltransferase)
- GABRP (gamma-aminobutyric acid type A receptor subunit pi)
- CLEC4A (C-type lectin domain family 4 member A)
- ARFGAP1 (ARF GTPase activating protein 1)
- DNAJC9 (DnaJ heat shock protein family (Hsp40) member C9)
- MSH6 (mutS homolog 6)
- DSG2 (desmoglein 2)
- BNIP3 (BCL2 interacting protein 3)
- HUNK (hormonally up-regulated Neu-associated kinase)
- ASIC2 (acid sensing ion channel subunit 2)
- GAR1 (GAR1 ribonucleoprotein)

Down-regulated or lower (22):
- CUL9 (cullin 9)
- PDIA5 (protein disulfide isomerase family A member 5)
- BNC2 (basonuclin zinc finger protein 2)
- RASGRF1 (Ras protein specific guanine nucleotide releasing factor 1)
- IL16 (interleukin 16)
- CNPPD1 (cyclin Pas1/PHO80 domain containing 1)
- ICAM3 (intercellular adhesion molecule 3)
- ACO2 (aconitase 2)
- CD8A (CD8 subunit alpha)
- PAPPA2 (pappalysin 2)
- KLF3-AS1 (KLF3 antisense RNA 1)
- CD86 (CD86 molecule)
- CD40 (CD40 molecule)
- AIMP1 (aminoacyl tRNA synthetase complex interacting multifunctional protein 1)
- LOC644450
- MBNL1 (muscleblind like splicing regulator 1)
- ADRA1A (adrenoceptor alpha 1A)
- IFNA2 (interferon alpha 2)
- BHLHE40 (basic helix-loop-helix family member e40)
- EXOSC4 (exosome component 4)
- AKAP13 (A-kinase anchoring protein 13)
- BMP8A (bone morphogenetic protein 8a)
